# LJP006 PC3 24H-GDC-0941-0.12

Organism: Homo sapiens
Source: Enrichr library LINCS L1000 Chem Pert
Set type: genes differentially expressed after treatment with a drug or compound
Resource: https://clue.io/

Up-regulated or higher (48):
- TOB1 (transducer of ERBB2, 1)
- IGF1R (insulin like growth factor 1 receptor)
- TCF7L2 (transcription factor 7 like 2)
- BIK (BCL2 interacting killer)
- SFRP4 (secreted frizzled related protein 4)
- FBN1 (fibrillin 1)
- JADE2 (jade family PHD finger 2)
- TBC1D8 (TBC1 domain family member 8)
- PLSCR4 (phospholipid scramblase 4)
- DCN (decorin)
- AQP3 (aquaporin 3 (Gill blood group))
- GSTA1 (glutathione S-transferase alpha 1)
- FXYD3 (FXYD domain containing ion transport regulator 3)
- SLC1A1 (solute carrier family 1 member 1)
- SMPDL3A (sphingomyelin phosphodiesterase acid like 3A)
- BTG2 (BTG anti-proliferation factor 2)
- TNFSF4 (TNF superfamily member 4)
- TNFRSF21 (TNF receptor superfamily member 21)
- SERF2 (small EDRK-rich factor 2)
- CNOT4 (CCR4-NOT transcription complex subunit 4)
- POU2AF1 (POU class 2 homeobox associating factor 1)
- CEACAM6 (CEA cell adhesion molecule 6)
- CEACAM5 (CEA cell adhesion molecule 5)
- PRUNE2 (prune homolog 2 with BCH domain)
- S100P (S100 calcium binding protein P)
- MAN1A1 (mannosidase alpha class 1A member 1)
- MTUS1 (microtubule associated scaffold protein 1)
- LXN (latexin)
- BGN (biglycan)
- GATA6 (GATA binding protein 6)
- COL1A1 (collagen type I alpha 1 chain)
- PTGIS (prostaglandin I2 synthase)
- BMP4 (bone morphogenetic protein 4)
- COL3A1 (collagen type III alpha 1 chain)
- COMP (cartilage oligomeric matrix protein)
- ALDH1A1 (aldehyde dehydrogenase 1 family member A1)
- SYNGR2 (synaptogyrin 2)
- CHST1 (carbohydrate sulfotransferase 1)
- SPON2 (spondin 2)
- EAPP (E2F associated phosphoprotein)
- TXNIP (thioredoxin interacting protein)
- ALOX5 (arachidonate 5-lipoxygenase)
- CCN2 (cellular communication network factor 2)
- MT1E (metallothionein 1E)
- ABHD6 (abhydrolase domain containing 6, acylglycerol lipase)
- GSN (gelsolin)
- CLC (Charcot-Leyden crystal galectin)
- UBR7 (ubiquitin protein ligase E3 component n-recognin 7)

Down-regulated or lower (36):
AKR1B1, ANXA2, AP1S2, CBR3, CCL4, CCL5, CD44, CDC42SE1, CDH3, CX3CR1, DDX10, DDX21, FADS1, G0S2, GLIPR1, GZMA, GZMB, HSPA13, IGFBP3, IL13RA2, LBP, LGALS1, MYBL1, PLIN2, POPDC3,
PROM1, PRPF4, SEL1L3, SFN, SLC5A6, SRPRB, STC1, TFRC, TGFBI, TPM4, ZIC1
